14d BBr
Rattus norvegicus, Enrichr library TG GATES 2020

Set type: genes differentially expressed in rat or human cells and tissues after a compound
Resource: https://toxico.nibiohn.go.jp/english/

Genes (631):
Dpy19l1, Sorl1, Syncrip, Lbp, Ehhadh, Gnat3, Sfxn1, Ero1b, RT1-S3, Alcam, Vnn1, Slc37a4, Tmem120a, Acbd4, Gbp7, Abcc2, Lpl, Asb5, Nipal2, Tcf12, Eci2, Kmo, Uso1, Aff4, Slc16a12, C1h19orf33,
Ythdf3, Ssx2ip, Decr2, Pik3c2g, Aqp7, Rhof, Gne, Elapor1, Agtr1a, Tcea3, Inpp1, Gopc, Aldh1a7, Dusp6, Epcam, Ahctf1, Mcm4, Parp14, Canx, Aig1, Dennd5a, Ltc4s, Acsm5, Cyp4a1, Ms4a6a,
Slc60a2a, Urad, Egr1, Lgals3, Phf20l1, Lin7c, Hscb, Il1r1, B4galt1, Zyg11b, Fyco1, Apbb1ip, Hsd17b7, Mrto4, Slco1a4, Ctps2, Abcc3, APOO-PS, Tnfsf13, Reep5, Dtd1, Mpzl2, Bbs2, Mpc2, Coq10a,
Ndufaf1, Hadha, Gfra1, Ltbp4, Copb1, Fabp4, Pals2, Slc38a3, Acad11, Ipo11, Otub2, Bmp5, Nsmce1, Htra1, Thnsl2, Esr1, Clcn6, Impa2, Lpin2, Mt2, Dhrs4, Tmem14c, Xiap, St6galnac4, Atp5if1,
Mst1, Nim1k, Paqr7, Nudt2, Exoc5, Fyttd1, Enpp1, Icoslg, Smarca2, Fabp7, Nampt, Pkp4, Adh4, Mrpl35, Oxld1, Pdzph1, Aldh1a1, Gstm3, Acadvl, Rex1bd, Papss2, Ankhd1, Sltm, Hyou1, Apob,
Bco1, Psmd1, Npdc1, Spast, Idnk, Chd1, Slc25a20, Ugt2b1, Aga, St3gal1, Mecr, Fbxo46, Lox, Tasor2, Plin5, Reep6, Topbp1, Acmsd, Chchd10, Ttpal, Cadps2, Pkib, METTL7A1, Sephs2, Enc1,
Gsap, Nr0b2, Mrps18b, Tcerg1, Pggt1b, Acat1, Akr1c1, Acot3, Jpt2, Anapc13, Dab1, Zfp467, C5h1orf50, Crat, Slc25a13, Rab10, Cela1, Mapk6, Mat2a, Hnrnpa3, Abcg5, Acot2, Yars2, Cdc73, Nap1l1,
Wfdc3, Usp9x, Atrx, Tzmp1, Abhd16a, Lyplal1, Ech1, Timm10b, Slc25a45, Wipi1, Oaf, Mier1, Bphl, Gatd3a, Tmbim7, Krt23, Fbxo33, Cpt1b, Pcyox1, Cyp2j4, Myorg, Pgrmc2, Hlcs, Wapl, Hnrnpa1,
Apool, Jak1, Acad10, Slc1a2, Ddx19b, Gpx2, Rexo2, Trpm7, Calr3, Slc31a1, Zwint, Cd46, Pik3ap1, Sqle, Parp9, Map4k4, Rbp2, Olr59, Myo1b, Borcs8, Cxhxorf38, Dio1, Slc17a3, Crot, Apom,
Miox, Tbc1d14, Fn3k, Insig2, NUDT10, Rtn4rl2, Cav2, Rnf144b, Rnf217, Chrna2, Etv6, LOC134484068, Pcdh18, Acyp2, Hadhb, Mybl1, Fndc3b, Phlda3, Suclg1, Ddx17, Mgat4b, Lrrc8c, Mtus1, Slc30a1, Ociad2,
Pik3c3, Sugct, LOC100911506, Rph3al, Stk17b, Eif2ak2, Styxl1, Cystm1, C20h6orf136, Srsf1, Plekha3, Lrp3, Fam13c, Trim36, Tnfrsf12a, Itga6, Adh7, Slc22a8, Prkacb, Tmem47, Aqp9, Hyal3, Slc16a13, Gstm7, Skil,
Mgst2, Stat1, Slc9d1, Cyp2a1, Slc46a1, St6gal1, Mgat2, Abhd15, Por, LOC102549726, Pnisr, Kgd4, LOC102546432, RT1-T24-4, Slc41a2, Fyb1, Tnfrsf9, Acsl3, Ildr2, Ddx3x, Cyp8b1, Rtn4, Colq, Acot8, Rcan1,
Pcbd2, Abhd1, Dnajb11, Tmcc3, Timm21, Dock8, Rab5b, Hspb1, Hspa5, Tmed7, Lta4h, Smc6, Whamm, Smco4, Rbp7, MOBQ2, Otud4, Extl1, Efr3a, Gnpnat1, Mcrip2, Asns, Spsb4, Ces1d, Man1a1,
Cd5l, Hsph1, Xdh, Tgfbr1, Isyna1, Acads, Epm2aip1, Dynll2, Ca3, Gsta3, C8h11orf52, Cyp4a3, Decr1, Rbis, Clcn5, Dcp2, Chchd6, Acsm2, Rngtt, Wdr37, Atf5, Comtd1, Cyp39a1, Ddx3x-ps1, Mmd2,
Pdcd4, Eci1, Rab30, Phf19, Ccdc107, Sult1c2a, Sez6, Ceacam1, RT1-CE16, Abtb3, Tmem184c, Apoc4, Aspg, Ednrb, Tars1, Gucy1b1, Slc33a1, Spin2b, Zdhhc23, Cdkl4, Plaat1, Rbbp8, Ccno, Sdf2l1, Tmem38b,
Il1a, Aco1, Acaa2, Acadsb, Hyls1, Tfrc, Zfp68, Klhl2, Perp, Inhbe, Ptprc, Ttc13, Sbspon, Cry1, Acot7, Eif4g2, Zfp568, Nt5e, Ptbp3, Vwa8, Api5, Sel1l, Spmip11, Cmtm8, Crybg2,
Adamts5, Lrp5, Bcl6b, Dnajc15, Pmm1, Uqcc6, Hibch, Slc39a8, Ctsc, Tceal1, Fkbp3, Glyatl2, Nox4, Stn1, Usp38, Slc2a2, Lyrm2, Clmb, Idi1, Ubxn8, B4galnt1, Gabarapl1, Adgrg2, Kat2b, Gpc4,
Eif1a, Acot1, Galk1, Rxrg, Rab32, Mrpl14, Hmgcl, Serpina7, F5, Foxn3, Cyp2f4, Me1, Nectin3, Anxa7, Hnf4a, Rogdi, Slfn3, Tfec, Sgcb, Fads2, Sh3yl1, LOC100912602, Tmem97, Kcnj8, LOC102550246,
Ten1, Clec2d2l2, Acot9, Cyp17a1, Epb41l1, Ints6l, Atp1a1, Cacna2d3, Mterf2, Mterf4, Adig, Atg10, Fgfr2, S1pr1, 2610008E11Rikl, Svip, Flot2, Abcc9, Ggta1, Ccnb1, Pank3, Prxl2b, Pklr, Dpy19l3, Inhba,
Cfi, Clybl, Hdc, Slc22a5, Pxmp4, Ift25, Acbd6, Acadl, Mnd1, Dact2, Tmem106b, Fxyd1, LOC102546992, Obp3, Fnip2, Zbtb6, Pigp, LOC100911946, Rnf19a, Lman1, Ca1, Spink1, Igfals, Emc9, Plaat3,
Eif4ebp1, TIC1, Cyp2t1, Tyw1, H2-q7-ps1, Hsdl2, Tusc3, Dhcr7, Ube4a, Mknk2, Ogt, Ifgga2l1, GM14744, Atp2b2, LOC100912469, Adam22, Ireb2, Gde1, Slc25a12, Gls, Gls2, C8h11orf65, Atl2, Pbsn, Ino80c, Tnfrsf1b,
Stac3, Slc26a1, Rbpms, Bola3, Praf2, Sfxn5, Rt1-ec2, Man1a2, Prelid2, Xpnpep2, Hao2, Nol3, Tmem144, Pex19, Per2, Resp18, Crebl2, Foxa3, Ctf1, Psme4, Zfp266, Pdp2, Pgap2, Gcnt2, Trim59,
Nabp1, P2ry2, Chm, Fabp3, Hmgcr, Ugp2, Calcrl, Trim2, Tor3a, Ugt2b34l1, Syf2, Lratd2, Ppp1r14a, Apoa4, Cpt2, Nubpl, Cidea, Abcd3, Lima1, Ppat, Abhd2, Gas6, Slc43a1, Hycc2, Tmcc2,
Pex11a, Coq7, Dhdds, Zbtb4, Tkfc, Cyfip2, Fat1, Slco1a6, Nr1i3, Nek7, Aqp3, Sgk1, Adgrl2, Ncbp1, Poglut1, Mup4l1, Pdxdc1, Creld2, Arl5a, Rbpj, Zfp655, Pde8a, Hmgcs2, Msrb3, Dnm1l,
Ca2, Abcg8, Csrp1, Washc4, Pprc1, Zdhhc2, SMS-PS, Ndufa3, Acot4, Ptprk, Gcdh, Aldh1l2, LOC102546784, Comp, Ccdc62, Neu2, LOC102553883, Pdia4, Aldh5a1, Slc27a2, Utp6, Mpeg1, Tspo, Mgll, Plcb1,
Snx10, Adss1, Nr3c1, Tstd3
